Set: wortmannin-5603
Species: Homo sapiens
Database: Enrichr library Old CMAP
Set type: genes differentially expressed after treatment with a drug or compound
Resource: http://www.broadinstitute.org/cmap/

Up-regulated or higher (100):
COL6A1 SPINK1 CIITA HSD17B11 CAV1 NDRG2 PRB1 C5AR1 FHL1 NUP50 CD47 GCNT2 GBP1 ALOXE3 ZSWIM1 SPRR2B STON1 PDCD6 HBP1 CAMK2B SSX1 KIR2DL1 SGCD PSCA FADS3
HIVEP3 NR4A2 PBXIP1 CNOT2 CD8A TLR2 PYHIN1 ROBO3 MDM2 XRCC4 GREB1 NRG2 DPP4 MXD4 EGR2 ING4 MIA3 RORA POM121L9P RGS14 NUDT18 EPHX2 BTN3A3 CSF1R PDCD4
RARRES2 CCNG2 MAP2K5 RPLP2 GPR31 ZNF500 SPON2 N4BP3 FAM182B ADAM22 MUC6 FKBP6 CEL PDLIM5 IGFBP5 GTPBP1 KLHL24 KAZALD1 AFDN-DT GPATCH4 SFRP1 FAXDC2 MTHFR TBX3 HYAL3
PTGER3 JHY CDK12 H2BC15 INHA ALDOAP2 C1QTNF1 ACSL5 HPGD TCN1 NDST3 CD48 BGN DYSF FGFR3 FBXW10B STEAP4 PTCRA CYLD RABEP2 CHRNA2 PLIN2 KLHL22 PNRC1 TMEM40

Down-regulated or lower (100):
- RSPH14 (radial spoke head 14 homolog)
- CNPY4 (canopy FGF signaling regulator 4)
- GSTM5 (glutathione S-transferase mu 5)
- KANSL1L (KAT8 regulatory NSL complex subunit 1 like)
- ARMCX4 (armadillo repeat containing X-linked 4)
- KLRG1 (killer cell lectin like receptor G1)
- FANCE (FA complementation group E)
- ZNF286A (zinc finger protein 286A)
- HSD17B14 (hydroxysteroid 17-beta dehydrogenase 14)
- CRY2 (cryptochrome circadian regulator 2)
- KCNK10 (potassium two pore domain channel subfamily K member 10)
- ADAMTS13 (ADAM metallopeptidase with thrombospondin type 1 motif 13)
- PLEKHM2 (pleckstrin homology and RUN domain containing M2)
- GLB1L (galactosidase beta 1 like)
- TUBA3C (tubulin alpha 3c)
- CHAC1 (ChaC glutathione specific gamma-glutamylcyclotransferase 1)
- ABCB8 (ATP binding cassette subfamily B member 8)
- PDE8B (phosphodiesterase 8B)
- NTF3 (neurotrophin 3)
- P2RY4 (pyrimidinergic receptor P2Y4)
- GRWD1 (glutamate rich WD repeat containing 1)
- MBNL3 (muscleblind like splicing regulator 3)
- PODNL1 (podocan like 1)
- CDC42EP1 (CDC42 effector protein 1)
- SNTA1 (syntrophin alpha 1)
- SP1 (Sp1 transcription factor)
- ZIC3 (Zic family zinc finger 3)
- CCDC71 (coiled-coil domain containing 71)
- FAM120C (family with sequence similarity 120 member C)
- SLC44A1 (solute carrier family 44 member 1)
- PC (pyruvate carboxylase)
- ODZ3
- PARP3 (poly(ADP-ribose) polymerase family member 3)
- PLA2G3 (phospholipase A2 group III)
- CFAP45 (cilia and flagella associated protein 45)
- SIPA1 (signal-induced proliferation-associated 1)
- ZNF442 (zinc finger protein 442)
- NT5E (5'-nucleotidase ecto)
- LY6G6C (lymphocyte antigen 6 family member G6C)
- CATSPERZ (catsper channel auxiliary subunit zeta)
- CYP17A1 (cytochrome P450 family 17 subfamily A member 1)
- RHBDF2 (rhomboid 5 homolog 2)
- DGKE (diacylglycerol kinase epsilon)
- MMP15 (matrix metallopeptidase 15)
- UBTD1 (ubiquitin domain containing 1)
- RAB11FIP5 (RAB11 family interacting protein 5)
- HMOX1 (heme oxygenase 1)
- FLJ11710
- CLN6 (CLN6 transmembrane ER protein)
- PLEKHA2 (pleckstrin homology domain containing A2)
- CRYBB2P1 (crystallin beta B2 pseudogene 1)
- PACS1 (phosphofurin acidic cluster sorting protein 1)
- INPPL1 (inositol polyphosphate phosphatase like 1)
- FSTL3 (follistatin like 3)
- CEACAM4 (CEA cell adhesion molecule 4)
- ITGA10 (integrin subunit alpha 10)
- SLCO2A1 (solute carrier organic anion transporter family member 2A1)
- TPK1 (thiamin pyrophosphokinase 1)
- LOC100287025
- ADM (adrenomedullin)
- MALL (mal, T cell differentiation protein like)
- PTPRS (protein tyrosine phosphatase receptor type S)
- ZNF816 (zinc finger protein 816)
- PUS1 (pseudouridine synthase 1)
- TRDMT1 (tRNA aspartic acid methyltransferase 1)
- PLPPR1 (phospholipid phosphatase related 1)
- EXD3 (exonuclease 3'-5' domain containing 3)
- ARID3B (AT-rich interaction domain 3B)
- XK (X-linked Kx blood group antigen, Kell and VPS13A binding protein)
- ZBTB39 (zinc finger and BTB domain containing 39)
- SERPINA5 (serpin family A member 5)
- WDR76 (WD repeat domain 76)
- CD34 (CD34 molecule)
- ZNF484 (zinc finger protein 484)
- RNF126P1 (ring finger protein 126 pseudogene 1)
- TOM1 (target of myb1 membrane trafficking protein)
- ZDHHC11 (zDHHC palmitoyltransferase 11)
- LRRC15 (leucine rich repeat containing 15)
- ZNF204P (zinc finger protein 204, pseudogene)
- MAPK8IP1 (mitogen-activated protein kinase 8 interacting protein 1)
- ZNF639 (zinc finger protein 639)
- RFNG (RFNG O-fucosylpeptide 3-beta-N-acetylglucosaminyltransferase)
- TGFBR3 (transforming growth factor beta receptor 3)
- GNG7 (G protein subunit gamma 7)
- PCDHGB5 (protocadherin gamma subfamily B, 5)
- B3GNT4 (UDP-GlcNAc:betaGal beta-1,3-N-acetylglucosaminyltransferase 4)
- NXPH4 (neurexophilin 4)
- FAM204A (family with sequence similarity 204 member A)
- C5AR2 (complement C5a receptor 2)
- SLC2A6 (solute carrier family 2 member 6)
- LMTK2 (lemur tail kinase 2)
- ZFHX2 (zinc finger homeobox 2)
- OSGIN1 (oxidative stress induced growth inhibitor 1)
- LPAR3 (lysophosphatidic acid receptor 3)
- GABRB2 (gamma-aminobutyric acid type A receptor subunit beta2)
- DENND5B (DENN domain containing 5B)
- FOXRED2 (FAD dependent oxidoreductase domain containing 2)
- KDM5C (lysine demethylase 5C)
- CLDN15 (claudin 15)
- WFDC2 (WAP four-disulfide core domain 2)
